Organism: Homo sapiens
Source: Harmonizome dataset LINCS L1000 CMAP CRISPR Knockout Consensus Signatures
Set type: gene perturbation
Association: gene-gene associations by differential expression of gene A following perturbation of gene B
Measurement: gene expression by L1000 assay

Increased expression (249):
SSBP2, LTF, ISG20, KYNU, ARPP19, MAGEA3, CD59, GABRP, RAD23B, SFRP1, IKBKE, AK4, CYP1B1, ATP6V1D, NIBAN1, STXBP2, TNFSF10, SERPINB5, KRT6A, SLPI, POLDIP2, IL32, MAL, IL2RG, AKR1B10,
KRT7, S100P, LY6D, IFI16, TYMP, CLTB, KRT13, C1S, EMP1, CSTA, AIM2, CD52, SLC7A7, KRT15, TAGLN2, CSRP3, GYPC, GPRC5A, CXCR4, CXCL13, LEF1, AKAP12, ITK, CD27, CRYAB,
IL1RN, TMEM45A, KRT17, PSAP, KRT14, LCK, POU2AF1, DLST, EGR2, KRT6B, TPD52L1, MS4A1, TUBA4A, PITX1, SPRR1B, GALNT12, MAGEA12, GTPBP8, PDE8B, LSP1, PEA15, ALDH1A3, ARHGEF3, CXCL10, PALLD,
ADH1B, TPM4, ATF3, TMED9, RHCG, FXYD3, LYPD3, SLC4A1, IFI44, SASH3, HACD1, LAMB3, FABP7, S100A9, BSG, BIRC3, GBP2, LUM, RIOK3, FGFBP1, MT1X, GIMAP5, RHOH, C1R, TMOD1,
TNFAIP3, CHI3L2, PRAME, FOXG1, CD3E, ABLIM1, FPGS, CCR7, DSG3, PI3, RGS13, FEZ1, GCH1, PSMB8, GPM6B, NRN1, KRT16, GARS1, FHIT, MED6, EYA1, PLEK2, PRMT1, CCL5, S100A7,
TESC, NQO1, KRT81, ZNF185, RFC2, CCL19, GALNT7, MUC5B, C7, UGP2, NELL2, GZMK, MAX, SLN, TWF2, MUC5AC, CNN2, S100A2, CD163, KRT5, ADA, GEM, NCF2, SPHK1, HPGD,
STK38L, FOSL1, ZNF277, CD48, RASGRP1, SRD5A1, LAMC2, SELL, IL2RB, CD247, PTPRM, ARPC5, BLVRB, FOXO1, ITPR1, H2BC12, LCP1, S100A8, CD86, NEBL, HSPB7, SSX1, DEPP1, PDAP1, CASP8,
ADM, H2AC6, CSK, WDR7, RSL1D1, IL7R, ETHE1, SINHCAF, METRN, TXNL1, LPXN, NCKAP1L, PIGB, MT2A, FXYD5, ITGAL, ACTC1, TNFAIP8, PIP5K1A, SPRR1A, PRKAG1, CCR5, IRF6, NOP16, ROBO1,
TNC, GPSM3, LTB, SLC25A4, TLK2, CD14, CHMP1B, SLC2A1, CNTN1, ANXA2P2, MT1G, FLNA, ADPRM, PTRH2, SPRR3, DGKA, SAMD9, ABI1, KLF7, SH3BGR, CD3D, TPM2, GFPT2, GSDME, TNNC1,
GSTP1, PLP1, HLA-F, KPNA4, GDI2, MYBPC1, AP1S1, PLCB1, KCNN4, PPID, TRAF4, LSM1, PLBD1, BLNK, SCEL, TRAPPC3, CTSB, HK2, LHFPL2, CA12, P2RX5, ANG, CSGALNACT1, NT5DC2

Decreased expression (249):
CXCL14, MAP7, CEBPA, LSM5, RNASE1, SCD, PLAAT3, RPS4Y1, ADIRF, TIMM22, TXLNA, ARHGAP29, ADGRG6, ASRGL1, DDAH1, CHAC1, ADGRF5, RGS5, CASP2, ANPEP, SLCO4C1, CTBP2, ATP8B1, TYROBP, NOTCH2NLA,
PTPRD, NUTF2, PLAT, ELANE, DPP4, DEGS1, CDKN1B, KIF1A, SPP1, SCGB1D2, HIP1, FUT1, ENPP1, PCK1, TSPAN12, CLGN, KBTBD11, GOLGA8H, SCUBE2, DKFZP586I1420, LRP8, FASN, RAB40B, ZNF160, HOXD1,
ISYNA1, GNA11, ZBTB20, VPS28, OGT, LRRC17, LGR5, CHN2, SEMA5A, HMGCS1, DYNLL1, ZBTB18, NID2, BCAT2, EFNB2, NCOA2, AZU1, VCAM1, CTSG, BEX1, TBL1XR1, LOXL2, REG3A, SLC20A1, TP53,
LPCAT1, ABCC4, FBXW12, CLC, ANKRD11, TOX3, NINJ2, ADCY9, LY6E, NKX2-2, SCGB2A1, GREB1, SPON2, ST18, NVL, IGFBP5, PRTN3, LDOC1, KAZN, TRIM8, APLP2, FKBP9, TTC39A, IPO13, IFI6,
CDH11, CIT, HMGB3, GUSBP3, ZNF512B, SLC6A1, SH3BP4, SLC3A1, FAM149A, PLCB3, MYRIP, AKR7A2, PBLD, DPY19L1, EPS8, ANXA4, SLC47A1, PRKAR1A, SLC6A3, TOB1, PRKDC, NPIPB3, ZCCHC14, RAI2, ESYT1,
ACSL5, CLN8, GNG11, FABP1, ZMIZ1, SCGB2A2, MAPT, ATP1B1, SLCO3A1, UGCG, ATP9A, C14orf132, CPE, DTX4, POLR2J4, GATA6, IL6R, CNN3, VASH1, SKP2, NELL1, HBS1L, HNRNPA3, LGR4, AGTR1,
BAMBI, PPT1, ARL6IP1, CNDP2, TPSAB1, TUBGCP3, CCNF, NBPF10, ARSL, JAG1, ESM1, NECTIN3, CX3CR1, ERLIN1, DPYSL2, PDGFD, REG1B, STT3A, IRX5, RNASE2, VPS13A, WWC3, MSANTD2, ACSM3, TECR,
SPATA20, NOTCH1, ZSCAN18, LONP2, AMACR, TARDBP, MBL2, ACAT2, NXF3, LIMCH1, TNFAIP6, LAMP5, RAPGEF5, DIRAS2, COMP, GSTM3, ZNF721, MCAM, OLFM1, UNC13B, IL1R1, ABCD3, CFTR, SDC3, KRT20,
HAUS2, WASL, PTPRE, CBX1, MVB12B, ASS1, FARP1, NACAD, USP22, EFHD1, SPRY4, RAD21, RGS16, SUSD5, SST, FRZB, SPOCK1, CFD, SYNE1, PDZD8, ZC3HAV1, NFAT5, MTCL1, PLLP, GBA3,
DMBT1, WDR6, SMC1A, NAV3, FHOD1, AGAP1, CEMIP2, ANP32E, TGFBR3, ANGPTL2, SKIC2, HOXC10, STC2, NSD2, MUC2, CGA, SCAF4, APPBP2, SFPQ, RAPGEF2, NEO1, FOXF1, OLFML3, SPAG9

Gene set: FAAP24
Link: https://ncbi.nlm.nih.gov/gene/91442
